Gene set: CPC006 TYKNU 6H-BRD-K15563106-177.6
Species: Homo sapiens
Database: Enrichr library LINCS L1000 Chem Pert
Set type: genes differentially expressed after treatment with a drug or compound
Resource: https://clue.io/

Up-regulated or higher (77):
- AAK1 (AP2 associated kinase 1)
- ABCA5 (ATP binding cassette subfamily A member 5)
- AGPAT2 (1-acylglycerol-3-phosphate O-acyltransferase 2)
- AJAP1 (adherens junctions associated protein 1)
- ANK1 (ankyrin 1)
- APEH (acylaminoacyl-peptide hydrolase)
- ARFGAP1 (ARF GTPase activating protein 1)
- ATP2B1 (ATPase plasma membrane Ca2+ transporting 1)
- ATP2B3 (ATPase plasma membrane Ca2+ transporting 3)
- ATP6V0A1 (ATPase H+ transporting V0 subunit a1)
- ATP9A (ATPase phospholipid transporting 9A)
- ATXN2L (ataxin 2 like)
- BAZ2A (bromodomain adjacent to zinc finger domain 2A)
- BHMT2 (betaine--homocysteine S-methyltransferase 2)
- BNIP3L (BCL2 interacting protein 3 like)
- CACNB2 (calcium voltage-gated channel auxiliary subunit beta 2)
- CALU (calumenin)
- CCDC92 (coiled-coil domain containing 92)
- CD40 (CD40 molecule)
- CENPN (centromere protein N)
- CEP57 (centrosomal protein 57)
- CFAP68 (cilia and flagella associated protein 68)
- CHRM2 (cholinergic receptor muscarinic 2)
- CIZ1 (CDKN1A interacting zinc finger protein 1)
- CLCNKB (chloride voltage-gated channel Kb)
- CMAS (cytidine monophosphate N-acetylneuraminic acid synthetase)
- COPZ2 (coat protein complex I subunit zeta 2)
- CRIM1 (cysteine rich transmembrane BMP regulator 1)
- CRK (CRK proto-oncogene, adaptor protein)
- DCUN1D4 (defective in cullin neddylation 1 domain containing 4)
- DDX27 (DEAD-box helicase 27)
- DIRAS3 (DIRAS family GTPase 3)
- DNAI2 (dynein axonemal intermediate chain 2)
- DNTTIP2 (deoxynucleotidyltransferase terminal interacting protein 2)
- DRD1 (dopamine receptor D1)
- DTNA (dystrobrevin alpha)
- EAPP (E2F associated phosphoprotein)
- EDA2R (ectodysplasin A2 receptor)
- EIF4B (eukaryotic translation initiation factor 4B)
- EMC7 (ER membrane protein complex subunit 7)
- ERG (ETS transcription factor ERG)
- FPR2 (formyl peptide receptor 2)
- GOLGB1 (golgin B1)
- GUF1 (GTP binding elongation factor GUF1)
- HAVCR1 (hepatitis A virus cellular receptor 1)
- HEY1 (hes related family bHLH transcription factor with YRPW motif 1)
- HNRNPL (heterogeneous nuclear ribonucleoprotein L)
- HUNK (hormonally up-regulated Neu-associated kinase)
- IER3IP1 (immediate early response 3 interacting protein 1)
- IKZF1 (IKAROS family zinc finger 1)
- IL1R1 (interleukin 1 receptor type 1)
- ITFG2 (integrin alpha FG-GAP repeat containing 2)
- ITGB4 (integrin subunit beta 4)
- KIF18B (kinesin family member 18B)
- KRT84 (keratin 84)
- LAMC3 (laminin subunit gamma 3)
- MBD3 (methyl-CpG binding domain protein 3)
- MFNG (MFNG O-fucosylpeptide 3-beta-N-acetylglucosaminyltransferase)
- NOX4 (NADPH oxidase 4)
- NPAS2 (neuronal PAS domain protein 2)
- NPM1 (nucleophosmin 1)
- NPM3 (nucleophosmin/nucleoplasmin 3)
- NPTN (neuroplastin)
- NR3C1 (nuclear receptor subfamily 3 group C member 1)
- PATJ (PATJ crumbs cell polarity complex component)
- PHKB (phosphorylase kinase regulatory subunit beta)
- PLSCR2 (phospholipid scramblase 2)
- PRKCH (protein kinase C eta)
- PSG3 (pregnancy specific beta-1-glycoprotein 3)
- PTK2B (protein tyrosine kinase 2 beta)
- PWP1 (PWP1 homolog, endonuclein)
- RRAGA (Ras related GTP binding A)
- SLC29A1 (solute carrier family 29 member 1 (Augustine blood group))
- SLC3A2 (solute carrier family 3 member 2)
- TJP1 (tight junction protein 1)
- UTP14A (UTP14A small subunit processome component)
- ZP2 (zona pellucida glycoprotein 2)

Down-regulated or lower (64):
- ACSF2 (acyl-CoA synthetase family member 2)
- ANGPT2 (angiopoietin 2)
- ANO10 (anoctamin 10)
- APOBEC3G (apolipoprotein B mRNA editing enzyme catalytic subunit 3G)
- APRT (adenine phosphoribosyltransferase)
- ARL3 (ARF like GTPase 3)
- ASF1A (anti-silencing function 1A histone chaperone)
- ASGR2 (asialoglycoprotein receptor 2)
- ATP4B (ATPase H+/K+ transporting subunit beta)
- ATXN7L1 (ataxin 7 like 1)
- B4GALT4 (beta-1,4-galactosyltransferase 4)
- BAD (BCL2 associated agonist of cell death)
- BMP7 (bone morphogenetic protein 7)
- CALR (calreticulin)
- CCDC198 (coiled-coil domain containing 198)
- CCNL1 (cyclin L1)
- CDC25B (cell division cycle 25B)
- CEBPB (CCAAT enhancer binding protein beta)
- CEP68 (centrosomal protein 68)
- CETN3 (centrin 3)
- COIL (coilin)
- CRISP2 (cysteine rich secretory protein 2)
- CRTAP (cartilage associated protein)
- CTSD (cathepsin D)
- CYP4A11 (cytochrome P450 family 4 subfamily A member 11)
- DDR1 (discoidin domain receptor tyrosine kinase 1)
- DHTKD1 (dehydrogenase E1 and transketolase domain containing 1)
- DLGAP1 (DLG associated protein 1)
- DSG2 (desmoglein 2)
- EED (embryonic ectoderm development)
- EGFR (epidermal growth factor receptor)
- ENSA (endosulfine alpha)
- EPHB1 (EPH receptor B1)
- EYA2 (EYA transcriptional coactivator and phosphatase 2)
- FAM149A (family with sequence similarity 149 member A)
- FEZ1 (fasciculation and elongation protein zeta 1)
- FTSJ1 (FtsJ RNA 2'-O-methyltransferase 1)
- GABRR2 (gamma-aminobutyric acid type A receptor subunit rho2)
- GNPDA1 (glucosamine-6-phosphate deaminase 1)
- GP2 (glycoprotein 2)
- GPR153 (G protein-coupled receptor 153)
- GRIA4 (glutamate ionotropic receptor AMPA type subunit 4)
- HCG4 (HLA complex group 4)
- HROB (homologous recombination factor with OB-fold)
- IL6ST (interleukin 6 cytokine family signal transducer)
- KEAP1 (kelch like ECH associated protein 1)
- KIF14 (kinesin family member 14)
- KLHL21 (kelch like family member 21)
- LAMB4 (laminin subunit beta 4)
- MAN2B1 (mannosidase alpha class 2B member 1)
- MAP2K2 (mitogen-activated protein kinase kinase 2)
- MPP3 (MAGUK p55 scaffold protein 3)
- MVB12B (multivesicular body subunit 12B)
- NCR3 (natural cytotoxicity triggering receptor 3)
- NMRK1 (nicotinamide riboside kinase 1)
- PHGDH (phosphoglycerate dehydrogenase)
- PIK3R3 (phosphoinositide-3-kinase regulatory subunit 3)
- RAI14 (retinoic acid induced 14)
- RECK (reversion inducing cysteine rich protein with kazal motifs)
- TDRD3 (tudor domain containing 3)
- TLCD3A (TLC domain containing 3A)
- TMT1A (thiol methyltransferase 1A)
- TUBB6 (tubulin beta 6 class V)
- XPNPEP1 (X-prolyl aminopeptidase 1)
